Organism: Homo sapiens
Source: Harmonizome dataset CM4AI KOLF21J CRISPRi Gene Perturbation Atlas
Set type: gene perturbation
Association: gene-gene perturbation associations by differential expression of gene A following perturbation of gene B
Measurement: gene expression by RNA-seq

Increased expression (225):
PCDHA2, SLC5A1, MS4A4E, GPR52, ROBO4, OR8A1, PLIN1, CABP4, TMEM176A, FGL2, SLC5A2, FGF21, CLEC12A, IL36G, RLBP1, DDX47, OR2A25, GPR4, ENPP7, SELPLG, PLEK, LRRD1, CELA3B, KRT20, MS4A15,
TMEM217, GPHB5, CPB1, LGI3, GNRH2, TAS2R13, SLC39A12, AIRE, TDRD9, THRSP, ADGB, TBX18, NRAP, DAPP1, TYRP1, SIGLEC1, SIGLEC5, OLFM4, RSPO3, STRIT1, GAD2, NHERF4, CABCOCO1, LORICRIN, PLAAT4,
DEPP1, PHF24, ARX, ROPN1L, POLG2, TMIGD1, VXN, ELOA2, TMEM270, SMIM45, SPAAR, H3C14, EZHIP, ACP4, CLEC20A, AKR1C8, SEPTIN12, CCDC197, XKR3, ARMCX5-GPRASP2, AWAT2, NHLRC4, IL6, OR51B5, OLAH,
OR8D4, DAO, CLDN5, PRB4, CREB3L3, OR2L2, NR0B1, ANKRA2, SLC22A1, ASZ1, ABCB11, LRRC72, PLEK2, OOSP1, LRRC3C, RGS21, PCDHA3, GLOD5, TMIGD2, SAMD5, TBX1, CHIT1, C8G, CROCC2, PXT1,
AQP10, NPAS4, GLT6D1, KCNJ16, TMEM86A, ABCD2, ITGB7, DMRTC2, KLK12, ZP1, CDHR5, C11orf91, PIH1D2, CDC20B, GOLGA6D, HKDC1, ERICH3, GAB4, TMEM132E, CLEC4D, CGB2, ENTPD8, GFI1B, IL1B, CCDC154,
ITGBL1, CD200R1, IL10RA, GALNTL5, LOXL4, ITGA8, FKBP1C, SLC17A3, APOA5, ANKRD30B, ADAD2, CCDC87, ZNF831, EVI2A, SRD5A2, ERAP2, SGCA, MEPE, TGM7, GPD1, PSG6, MYADML2, LHX8, PENK, MMP13,
RP1, AOC1, CLEC9A, TYR, SERPINB2, C5orf46, TGM3, KCNK2, SLC23A1, VPREB3, BAAT, CPO, LIPE, FGFBP3, ZNF319, TMEM45B, C11orf52, DPP10, ODAD3, HEXD, SIGIRR, SYNJ2BP, ERN2, CPLX2, NBEA,
TMEM8B, ARMC12, CLK3, VAMP1, CAPN12, SLC16A9, CENPF, USP21, ZNF567, FER1L6, VWA3A, FETUB, FGF4, FKBPL, TRIML2, WDR93, SYCP1, GOLGA8H, SFXN1, PDHA1, GOLGA6L9, GPKOW, ALKAL1, BNIP3, NDUFB10,
ZNF223, STN1, EEF1G, NPLOC4, TGFBRAP1, CENPM, MRPL21, FASTKD3, NDE1, RUNX1T1, SEC61G, ASCC1, CHRNE, MRPL11, PROM1, COMT, VDAC2, CCNA1, PRAM1, C7orf78, GNRHR, PCDHGA11, CFAP52, SP140L, CENPS

Decreased expression (111):
TEX53, LRRC56, TTLL8, C8orf74, LRRC61, TBC1D4, SULT6B1, IL18R1, CD38, WNK4, ASCL5, TAS2R46, EIF3CL, THEM5, ACKR3, WNT3A, SLC6A18, SNRPA, ACP7, GPAT3, GNGT2, OPRM1, ZNF441, SMTNL1, HSH2D,
DLK1, SAMD11, MSX2, MSX1, IL31RA, IRF5, PRB2, ABHD1, ARHGAP20, AQP7, ZNF337, CD53, DRD2, LIME1, HTR1B, PLCD4, ZNF148, COL11A2, SFTA2, SFRP4, HSPB9, PHOX2A, CDH17, GSS, TJP3,
ALDH18A1, ELMOD1, CATSPERG, ARHGAP21, TIMP3, BLOC1S1, ZFP69B, ARPC5L, USP35, EMC1, ZFP42, JDP2, PIK3CD, PRPF3, RAB10, ZNF107, SRGAP2, WASHC4, ALDH9A1, RPL8, INHA, DNAAF8, OR2A14, ATP8B1, SLC5A5,
NOTCH4, CFAP119, DYDC1, GLRA3, FAM229A, GABRA2, GJA9, ARHGAP28, MORN4, COLQ, MGAT5, SLC9A5, ARIH2, ZBTB17, AGO3, RPL14, DCUN1D2, ATXN7L3, PAN2, SPON1, CDKAL1, GPX7, LOXL3, PRKCD, SHISA5,
TMEM11, FAM168A, CREB3L2, CDKL3, GSDME, ALPK3, RPL26, SLC60A2, C12orf75, POLR3D, POMGNT1

Gene set: CCDC8
coiled-coil domain containing 8. This gene encodes a coiled-coil domain-containing protein. The encoded protein functions as a cofactor required for p53-mediated apoptosis following DNA damage, and may also play a role in growth through interactions with the cytoskeletal adaptor protein obscurin-like 1. Mutations in this gene are a cause of 3M syndrome-3 (3M3). [provided by RefSeq, Dec 2011] (NCBI Entrez Gene Database, 83987)
